Gene set: remoxipride-3124
Species: Homo sapiens
Database: Harmonizome dataset CMAP Signatures of Differentially Expressed Genes for Small Molecules
Set type: small molecule perturbation
Association: gene-small molecule associations by differential expression of gene following small molecule perturbation
Measurement: gene expression by microarray

Increased expression (98):
ADAM20, AFF4, AGFG2, ALG12, ANK3, BCAS3, BMP7, CACNB2, CAPN9, CD47, CD59, CDC42BPA, CHRNA6, CLMN, COL9A3, COLEC12, CTC1, DCAF15, DCAF4, DEPP1, EDNRB, EFNB3, ENG, ETAA1, EXOSC2,
EZH1, FADS3, FAM131A, FBXW4P1, FOLH1, FOXRED2, FZR1, GATA4, GLG1, GNRHR, GOLGA2, GP5, GPR153, H2AC16, HCFC1R1, HDAC11, HMOX1, ICAM1, IFT27, IL12RB1, IL17RC, IL27RA, KEL, LCMT2, LMTK1,
LOC730101, MAPK10, MAST2, MIR9-1HG, MMP14, MYOZ3, NMT2, NOTCH3, OMG, OSBPL10, OTUB1, PAPSS2, PBXIP1, PCDH17, PDE6B, PIGR, PPP2R5B, PRPH2, PRR7, PTCRA, PTGIR, PTK7, PVR, RANBP3, RCN3,
RDH5, RPH3A, SCAND2P, SCN11A, SFI1, SIPA1L3, SLAMF8, SLC11A1, SPATA2L, SRCAP, SRR, TAGLN, THBS1, TM6SF2, TNFRSF10C, TNK2, TNKS, TSC2, UNC45A, VEGFB, YPEL1, ZDHHC14, ZNF696

Decreased expression (99):
JAM2 RAB13 MAP1S ENTPD7 SLC25A23 AKTIP NFKBIL1 DFFB AKT1 NOL10 RNF126P1 FKBP9 NINJ2 SMR3A EXOSC1 SP140 CIDEC H4C4 CTSV ZNF574 KLRG1 BRD9 SLC9A1 KDM5C NAA80
ZNF787 DEPDC5 MCPH1 NOL12 MPZ DOLK SH3TC1 ZFHX3 IDI2-AS1 SPON2 CRYL1 FGF9 ATP6V0E2 FAM50B ADORA3 RHBDF1 PAK1 GPR19 NAG18 CCDC6 TRMT2A PLCB3 PLCD1 ABCC2 RECQL4
XAB2 DCAF17 CGREF1 LZTR1 GAA NPDC1 RUSC2 SPATA20 SCN10A GAMT STX5 GLCE BTBD8 IGLV1-44 PHKG2 SH2B2 KPTN HOPX CEP70 LRRK1 RHOBTB1 METTL16 PHC1 ZBTB3 MFSD6
TMEM53 MB GNB1L CXCL2 STEEP1 LOC100286895 SIRAL2 ARID5A CBR3 CLCN5 PDLIM2 GMEB1 TPM3 ABCA7 ST8SIA4 MACF1 POM121L2 SIGIRR USP20 GPX2 ZNF286A ZNF747 INF2 KIF24
